Organism: Homo sapiens
Source: Harmonizome dataset NIBR DRUG-seq U2OS MoA Box Gene Expression Profiles
Set type: drug perturbation
Association: gene-drug perturbation associations by differential expression of gene following drug perturbation
Measurement: gene expression by RNA-seq

Increased expression (7):
VAPA, PGP, COPZ1, RHOG, MYL6, SF3B6, MUC2

Decreased expression (54):
IMPA2, NBDY, RPS12, NFE2L1, GALNS, ZNF579, TMED3, PITPNB, KLHDC2, ISCA1, RPL32, RPL23A, EIF3F, TRIM3, RGS10, DNAJC19, MCM3AP, COL18A1, CDK6, CHCHD1, COMMD7, PCBP1, TXNDC11, PDIA6, DCUN1D5,
PSMG2, SUB1, PTP4A2, STRBP, USP39, UQCRQ, COMMD6, TUBB6, TOMM5, MRPL21, STARD8, BRIX1, TOMM7, SLC25A28, FAM20B, MYO5B, PSME4, CUL4A, DNAJA3, HEBP1, RBMS1, SNRPC, ACTG1, BLMH, RBM23,
SMC1A, TM9SF4, CAPN15, NAP1L1

Set: BA-90-AA10_10uM
Dose=10uM, S-[(7R,10R,13S,17R)-10,13-dimethyl-3,5'-dioxospiro[2,6,7,8,9,11,12,14,15,16-decahydro-1H-cyclopenta[a]phenanthrene-17,2'-oxolane]-7-yl] ethanethioate (Novartis, 10477021)
Link: https://pubchem.ncbi.nlm.nih.gov/compound/10477021
